Perturbed factor: RBM15 (DataSet_02_87)
Species: Homo sapiens
Database: KnockTF
Method: differential expression after knockdown or knockout of a transcription factor or cofactor; direction is not given

Most changed genes, in the source's order (500):
CPM SCHIP1 LBP SLC4A9 ATP2C2 SOD3 VXN PCDHAC2 AKR1C4 GP2 TRIM6 KRTAP3-1 BEND6 ITGAM RASGRP2 SFRP5 EML5 PGLYRP2 DIO2 DUOX2 STPG4 DUOXA2 EPHB6 ADRA1D ANKRD44
IYD HDAC9 PHACTR1 USP44 VNN3P TSPAN32 SNAI2 RASAL3 MYH15 ECHDC3 FHAD1 PPP1R1B TMEM156 GADL1 MGC27382 IGFBP2 SEZ6 RFTN1 HLA-DQB1 PRKX DNAH5 RPH3A RNF112 DPEP2 EYS
FUT1 C9orf57 SRPK3 TRIM7 TSPOAP1 CDH9 PKHD1L1 LTB TFF1 EGR2 VGLL3 P2RY6 KRT20 TG FGF19 CSRNP3 COL28A1 TFF2 RYR1 RUNDC3A RLBP1 LPO KRT39 STAB1 ATP1A2
PRKAR2B COL11A1 CTNNA2 IL10RA C1QL1 NAPSA ABCA6 DCHS2 CPEB1 LOC100128164 DUSP5 DBIL5P TTLL10 PLSCR5 ZNF880 FCGR2A GSDMA BAAT GABRA3 CD101 ANXA1 THSD1 RIPPLY1 GRM2 PKIA
CHST11 SCN5A VNN1 PDCD1 FASLG CFAP157 RNF150 TNF KRT12 CC2D2B DLEC1 GALC RAPGEF3 MAG BATF3 LRRC43 TNNI1 DNAAF8 CYP7B1 FUT2 ALOXE3 EGR3 HLA-DOA LOC100132077 CNGB1
TH KRTAP2-1 GDA LOC200772 EGR1 CPA5 ALOX5 CACNA1F GDPD2 COL3A1 CELA3B AQP3 GRAMD1C MT1G BCL2A1 CHI3L2 ADCY3 FAM169BP CYP3A5 CYTH4 ATRNL1 ACVR1C FGFBP2 CYP1A2 ATP6V1C2
RBMS3 BDKRB2 SLCO2A1 ARC PLA2G2A VGF UROC1 PRSS22 CALY AKAP12 C11orf96 EHD2 CATSPER1 MEFV SCG3 TMOD4 DNAJC5G CPA6 IFITM1 AQP10 ZNF618 CPT1C RAB6B CDHR1 MDFIC
WIPF1 ENOX1 SASH3 UGT2B15 RAB33A IL4I1 PCSK9 FBXO39 ZFHX4 JHY LAMA4 ARHGAP22 AANAT LIN28A CYP1B1 EGF MUC4 DAAM2 LGI2 PPP2R2B PADI4 ASB16 DENND2D ODAD2 AFAP1L2
KCND3 ECEL1 ADCY5 CYS1 ALKAL2 KRT37 FGFR2 LINC02880 GMFG NHERF4 WNT6 ABCG1 CACNG4 CORT CYP24A1 CD3D ELMO1 S100A3 ADAM8 LAMA1 CUBN FMOD ADAMTS14 INA SLC5A10
CDC42EP3 FABP6 CDK5R2 CSPG4 MCTP1 C1QL4 ADH1B MGC16275 MCHR1 ECSCR IGFBP3 HOXD1 POU2F2 RUNX2 NRG1 MYOZ3 EDARADD ENPP2 TSPO KRTAP5-8 KRT23 NFATC1 RND3 KRT7 SLC16A9
AP1M2 EPHB1 AHNAK2 GUCA2A BEAN1 TUBAL3 HOXA11 TRAF3IP3 MAMLD1 CDH10 GPM6B ESR1 KLHL4 CRISPLD2 AMH ATP1A3 DLX5 ATP6V0A4 GATA3 VIPR1 BMP2 SH3BP5 MYBPH MYO18B SYCP3
TSSK4 PLPP2 ALLC PWWP3B FAM151A FBLN2 CD200R1 SHC4 FSD2 ITGBL1 LOC401242 PCDHGA12 ASB4 SERF1A ABCA8 LGALS7B GIPC3 HAVCR2 TLX2 GULP1 PYY2 ELN BTN1A1 C5orf47 EREG
TMEM86A PSORS1C1 TMEM63C SPINK1 SLCO4C1 INHBB FXYD5 SOCS3 GSTA2 VNN2 ATP8A2 CEACAM20 GSTT4 KIF17 CA2 IGSF3 TAL1 PCDH19 SP6 COL1A1 UCA1 PTPRN CSMD3 LEPR FLRT3
GRIN2D ARHGAP40 C22orf31 UNC5B PACSIN1 TMEM132B PDX1 DNMT3L C10orf90 GAB3 OLFML2B PXT1 HCLS1 LOC100288570 SFTPA2 NGFR TAFA2 CPA4 FOSB GJB2 LILRA2 SLC1A1 CD72 PLD5 OR2H1
KREMEN2 NFATC4 ABLIM3 IDI1 PALLD SEMA4A LCN8 PCYT1B PDLIM4 ITGA5 RPP38-DT AKR1D1 MMP20 UGT1A1 IL2RG TMEM200A SLC35E4 PHLDA2 FAM13C KIRREL2 HPX HSPB7 GIPR TTLL6 CSDC2
FOS HMGCS1 TMEM190 C5AR1 ICA1 SLC4A1 THSD7A LTK NAV3 REEP1 NOX3 CPA1 ACR GRIK5 ITGB8 SLC8A2 FLNC SOX15 EPB41L4A SPINK5 MAP7 LMX1B IFI44 SLC24A4 PSD2
GNA14 NPHS1 GRIN2C MAP1A CALML6 PTGER4 FUT9 ZDHHC22 EXD1 NKPD1 LINC02908 CALHM1 RGS9BP FAM78B RNF222 DNM3 SFMBT2 TRIM31 SPATA31J1 CPLX3 KRT42P PNMA2 LINC02381 PCDHGA3 LOC100288123
GAS2L2 RCL1 KALRN B3GNT3 APOC3 TRIM54 COL17A1 TBX1 FAM47E AFM RAB19 NKAPP1 SLC26A5 LAIR2 COL2A1 GGT6 CYB5R2 DIPK1B ROBO4 ZNF541 DUOX1 FOXD1 HOXB7 TNXB EIF4EBP3
DDC EMID1 ANOS1 SPOCD1 NRSN1 CTSS PSCA ITGB3 PDLIM3 CCN1 EPHA10 TBX15 PRDM6 SLC22A7 TIMP1 LSP1 BSPRY TMOD2 NCAN DUOXA1 ACE SPMIP6 NSUN7 KANK3 PSG2
MEI1 ANGPT2 HAL PLCB2 SLC16A6 SRPX2 ZNF804A HK1 HSPA12B RTN1 ST18 GBX2 LOC401127 RGS10 PSD RFPL3S PLP2 LRTM2 CXCR4 ZBTB7C PLEKHN1 UPK1A KIF1A H2AC20 S100A2
